Set: SB-590885
Species: Homo sapiens
Database: Enrichr library LINCS L1000 Chem Pert Consensus Sigs
Set type: genes differentially expressed after treatment with a drug or compound
Resource: https://maayanlab.cloud/sigcom-lincs/#/Download

Up-regulated or higher (245):
ABHD6, ACAT2, ACO1, ACOT7, ACTN1, ADORA2B, ALDH1A2, ALDH1A3, ALDOC, ANXA1, ANXA3, AOX1, AREG, ARG1, ARHGDIB, ARL14, ARL4C, ASPH, ATF3, BCL11B, BNIP3, C7, CAMK2N1, CAV1, CAV2,
CCN1, CCND1, CCNE2, CD3D, CD44, CDA, CDC20, CDC6, CDCP1, CEACAM5, CEBPG, CHAC1, CLTB, COTL1, CRKL, CST6, CSTA, CXCL9, DCBLD2, DHRS9, DKK1, DNAJC9, DPY19L1, DPYD, DPYSL2,
DSC1, DUOX2, DUSP4, DUSP5, DUSP6, EBP, EFHD2, EGR1, EGR2, EGR3, ELAVL4, ELK3, ELOVL6, EMP1, ENC1, ENO2, EPHA2, EPHB2, EREG, ERO1A, ETS2, F2RL1, F3, FABP5, FADS1,
FADS2, FAR2, FCN1, FERMT1, FGFBP1, FJX1, FLG, FOSB, FOSL1, FST, FXYD5, FYB1, FZD7, G0S2, GABRE, GALE, GALNT6, GATAD2A, GEM, GGCT, GJB3, GLRX, GOLM1, GPNMB, GPRC5A,
GPX2, HAL, HBEGF, HDHD5, HHEX, HIRA, HMGA2, HOPX, HOXB6, HPCAL1, HSD11B1, ID4, IDI1, IER2, IER3, IGFBP6, IL13RA2, IL2RG, INA, INSIG1, ITGA5, ITGA6, ITGB2, ITGB5, JUN,
JUNB, KDSR, KLF10, KLF4, KLF6, KLK10, KLK6, KRT1, LAMB3, LCN2, LDLR, LIF, LIPG, LMO4, LPXN, LSM5, LSM7, LYZ, MAFF, MAPK1, MCL1, MFHAS1, MFSD12, MGLL, MMP12,
MMP9, MSMO1, NAV3, NELL2, NETO2, NFE2L3, NOP16, NPM3, NR4A1, NRN1, NRP1, NT5E, NUDT11, OLFM4, P2RX5, PAK1IP1, PARM1, PCOLCE2, PDSS1, PFKP, PHLDA1, PHLDA2, PKIA, PLA2G2A, PLAU,
PLAUR, PLEK2, PNMA1, PNP, PPARG, PPP3CA, PRNP, PRSS3, PSAP, PTGER4, PTX3, PYGB, QPCT, RAB33A, RAD23B, RDH11, RGS17, RIOX2, RND3, RPIA, RRS1, RUFY3, S100A12, S100P, SC5D,
SCG5, SCML1, SERPINB2, SERPINB5, SERPINB8, SERPINE2, SH3BGRL3, SLC20A1, SLC43A3, SMAGP, SMURF2, SNRPD1, SORD, SPARC, SPRY2, SRPX, SRPX2, ST3GAL5, STK17A, STUB1, STX1A, TAGLN3, TFF1, TFF3, TIPARP,
TMEM158, TMEM176B, TMEM33, TNFRSF12A, TRAPPC3, TSPAN5, TSPAN8, TUBB2A, TUBB6, TYRP1, UBE2S, UBR4, UPP1, VEGFC, VIM, WASHC4, XPO7, ZBTB18, ZDHHC6, ZFPM2

Down-regulated or lower (246):
KRT13, EIF1AY, AUTS2, CFB, MAMLD1, TTC39A, ERVMER34-1, HMOX1, SNX10, SLC6A14, COL5A2, TSC22D3, GJA1, SPON1, ASPN, GSTA1, BST2, OXA1L, SERPINI1, IDO1, TNNC1, ENPP2, CX3CL1, IL17RB, SCGB1A1,
AKR1C3, LAMA5, PLEKHB1, SLC12A7, HEY1, BBOF1, CNOT4, TGFBR3, ENPP4, FKBP11, HERPUD1, CDK2AP1, KRT17, GNAS, TM4SF1, FXR1, UGT2A3, MSLN, HP, NUPR1, HLA-DQA1, SEC31A, BAMBI, ALDH6A1, GAD1,
ACKR3, TSPAN13, MT1M, ST6GALNAC2, PNRC1, DNAJB4, AQP3, ABCB1, FARP1, CREB3L2, MAGEA6, CDK19, DEPP1, CRIP1, P4HTM, PEG10, FNDC3B, TIMM22, AKR1C1, LITAF, MPPED2, PROM1, SPATA20, DEFB1, VTCN1,
LDLRAD4, FGA, MYLK, SFTPD, IGFBP3, HMGN3, FGFR3, NES, APOA1, EFHD1, HSPA1A, SCGB2A1, RBKS, SLC26A2, SERPINA1, GPC3, EGFL6, LXN, CADM1, PTP4A3, CP, FGB, DNAJB2, OLFML2A, ISYNA1,
CAPN1, TFPI, COL4A5, SELENOP, DNAJC12, C3, SH3BGRL, PLK2, EPHX1, KRT23, COL2A1, CLDN10, RGS5, CYFIP2, COPG1, CALR, TNFAIP2, LDOC1, NNMT, TPD52, PLAAT3, NXN, FTH1, BAG3, ZNF512B,
RBM34, STK26, IFITM2, SSR4, CA11, TNFSF10, NDUFB5, P2RX4, CXADR, EVL, LRIG1, POSTN, REPIN1, EFNA1, DNAJA3, RIPOR2, VCAM1, TCF4, SIDT2, JCHAIN, SGCE, SORBS2, STC2, SELENBP1, CRYAB,
COL11A1, NHERF1, SERPINH1, EIF3F, OBSL1, GLUL, PLXND1, MAGED2, ZNF652, TRPS1, IFI44L, ATP9A, ATP10A, COL21A1, AKR1C2, ST6GAL1, BGN, PPP1R3C, DRC9, DPF2, TMT1A, KRT7, PDZD2, AQP1, COL1A2,
BPIFA1, ECI1, GPX7, CA12, EIF2S3, PON2, SEC14L1, APOB, ADCY9, CGA, SLPI, TNFSF13, JUP, CA2, CLU, CXCL5, FGG, ANXA4, FOXC1, DEPTOR, HBP1, PRDX6, FAM114A1, KRT5, LOX,
PGGHG, ARID5B, FOXO4, PIEZO2, C4BPA, COBL, EDN1, PIGB, HSPA2, PBX1, UPK3B, RAB17, IFITM1, CXCL2, KCNJ2, MAGEA3, HADHB, KRT19, MYO5C, THAP11, NOP53, BCAM, KDELR3, ABCC1, DMBT1,
SERPINA6, GABRP, MFAP2, ADIRF, COX7A2, NPY1R, RNF5, XBP1, EPS8L2, GAB2, ZHX2, HOXC10, PCLAF, NAT1, WIF1, VAV3, FOLR1, MUC16, RTP4, MINDY1, PXDN
